# BRD-K13646352_-666_MCF7_6.0_h_10.0_um

Organism: Homo sapiens
Source: Harmonizome dataset LINCS L1000 CMAP Signatures of Differentially Expressed Genes for Small Molecules
Set type: small molecule perturbation
Association: gene-small molecule associations by differential expression of gene following small molecule perturbation
Measurement: gene expression by L1000 assay

Increased expression (58):
- 1060P11.3
- ABCC3 (ATP binding cassette subfamily C member 3)
- ACAA2 (acetyl-CoA acyltransferase 2)
- AURKA (aurora kinase A)
- BZW2 (basic leucine zipper and W2 domains 2)
- CD83 (CD83 molecule)
- CD9 (CD9 molecule)
- CDK18 (cyclin dependent kinase 18)
- CDKN1B (cyclin dependent kinase inhibitor 1B)
- CEBPD (CCAAT enhancer binding protein delta)
- CEMIP2 (cell migration inducing hyaluronidase 2)
- CLIC4 (CLIC family member 4)
- COL1A1 (collagen type I alpha 1 chain)
- COL9A3 (collagen type IX alpha 3 chain)
- CXCL14 (C-X-C motif chemokine ligand 14)
- DDIT4 (DNA damage inducible transcript 4)
- DDR1 (discoidin domain receptor tyrosine kinase 1)
- ENPP1 (ectonucleotide pyrophosphatase/phosphodiesterase 1)
- EVI2A (ecotropic viral integration site 2A)
- FN1 (fibronectin 1)
- GPC4 (glypican 4)
- GREM1 (gremlin 1, DAN family BMP antagonist)
- H2AC6 (H2A clustered histone 6)
- H2BC12L (H2B clustered histone 12 like)
- H2BC5 (H2B clustered histone 5)
- IER3 (immediate early response 3)
- IGFBP3 (insulin like growth factor binding protein 3)
- IGKC (immunoglobulin kappa constant)
- INSIG1 (insulin induced gene 1)
- ISG15 (ISG15 ubiquitin like modifier)
- ITGAV (integrin subunit alpha V)
- ITPR3 (inositol 1,4,5-trisphosphate receptor type 3)
- LPL (lipoprotein lipase)
- LTB (lymphotoxin beta)
- MAP7 (microtubule associated protein 7)
- MARCKS (myristoylated alanine rich protein kinase C substrate)
- MINDY1 (MINDY lysine 48 deubiquitinase 1)
- MMD (monocyte to macrophage differentiation associated)
- NFKB2 (nuclear factor kappa B subunit 2)
- NFKBIA (NFKB inhibitor alpha)
- NNMT (nicotinamide N-methyltransferase)
- NTRK2 (neurotrophic receptor tyrosine kinase 2)
- RELB (RELB proto-oncogene, NF-kB subunit)
- RFX5 (regulatory factor X5)
- RGS1 (regulator of G protein signaling 1)
- SLC2A6 (solute carrier family 2 member 6)
- SLC39A6 (solute carrier family 39 member 6)
- SLC5A6 (solute carrier family 5 member 6)
- SOD2 (superoxide dismutase 2)
- TCIM (transcriptional and immune response regulator)
- TESC (tescalcin)
- THBS1 (thrombospondin 1)
- TNFAIP2 (TNF alpha induced protein 2)
- TNFAIP3 (TNF alpha induced protein 3)
- TNFAIP8 (TNF alpha induced protein 8)
- TSC22D3 (TSC22 domain family member 3)
- TXNIP (thioredoxin interacting protein)
- VCAM1 (vascular cell adhesion molecule 1)

Decreased expression (41):
ALDH1A3 BCHE C7 CAMK2N1 CEBPA CTSH DDX3Y FGF9 FGG GLUL HSPH1 JUN KLK10 KLK11 LAMA4 LAPTM4B LAT2 LMO2 LMO4 LTF MEF2C MEIS1 PCDH17 PROM1 PTGER4
PTHLH RALGDS RUFY3 S100A8 SCEL SCG2 SERPING1 SKP2 SLC15A2 SLC24A3 SOX11 SOX4 TCF4 TFRC TMSB15A ZMIZ1
